Organism: Mus musculus (genes given as human orthologs)
Source: Harmonizome dataset RummaGEO Drug Perturbation Signatures
Set type: drug perturbation
Association: gene-drug perturbation associations by differential expression of gene following drug perturbation
Measurement: gene expression by RNA-seq

Increased expression (12):
CCL27, CPLX3, CRYM, GIPR, GRIP2, LARS2, LIPE, MATK, NRGN, RGS11, RXFP1, TMEM191C

Decreased expression (12):
DACH2, GBX2, HTR2C, KITLG, KLHL13, LUZP2, NEGR1, OPRK1, RPS6KA6, SLC17A6, SPOCK3, TENM1

Gene list: GSE100217_1_v_0_ethanol_mouse
strain/background c57bl/6 /variation wt brain sex male age postnatal day 7 etoh somatosensory cortex vs strain/background c57bl/6 /variation p53 ko brain sex male age postnatal day 7 etoh somatosensory cortex (RummaGEO, )
Study: GSE100217
Link: https://rummageo.com/term-search?q=GSE100217
